Organism: Homo sapiens
Source: Enrichr library HDSigDB Human 2021
Set type: gene signatures collected for Huntington's disease research
Resource: https://www.hdinhd.org/

Genes (821):
YIF1B, CNOT8, CDC14B, OPN3, KIF11, PHIP, CCNA2, PLA2G15, EIF3A, KIF20A, CHST13, RNASE4, SLC49A3, TYMP, SULT1A3, SLAMF1, PCLAF, SULT1A4, GRM2, PGAM4, MTMR4, UAP1, KIF14, TIA1, NUSAP1,
LRRC25, IRF2BP2, ABCE1, TPCN1, ADAM15, TROAP, SLC37A2, SSH1, KIF15, TCIRG1, PTGES3, RECQL, GZMA, PGAM1, RBM34, QKI, STMN3, PTGER4, TCN2, HPS3, LTBR, CDC14C, TMEM236, LMNA, MINPP1,
CEP55, ABHD12, LSM1, NPL, GMPR, SNX16, ALPI, TIMP1, SLC6A6, PCNA, SPAG5, PRC1, ABHD11, EIF4G1, WASHC2A, CDH23, STRAP, CDC25A, UGDH, ALPG, DOK3, CDK6, PNO1, DENR, FAM162A,
PECAM1, ADORA2B, TYROBP, EIF1AX, H4C12, MS4A4E, RIPK3, CUEDC1, IL6R, ADA, FDFT1, MEOX1, IER5L, PSAT1, CTSD, MANBA, LCLAT1, GAA, SMNDC1, CARD19, CDC7, ACOT9, LEP, HIVEP2, RRN3,
SLK, PPP1CC, SLC11A1, KPNB1, CIMAP1B, E2F1, DCTN4, EMILIN2, SFPQ, AXL, HACD2, UBQLN2, ANXA5, IMMT, CDCA2, HMMR, CAT, CDK11B, DPEP2, ACOT1, MEX3C, PIGQ, CD164, RRN3P2, CCNE1,
FXYD6P3, CYP51A1, NUDCD2, NDFIP2, SLX1A, CEP68, MRC1, HBB, RNPEP, AGPAT5, EXOSC3, ORC1, CDKN3, IL18R1, AMD1, GALNT1, EIF1B, SDSL, TSLIG3A, ID2, LGMN, LAIR2, VPS50, NDUFB9, SLC7A1,
H4C2, NAGK, ST8SIA1, CREG1, WSB2, STAMBPL1, TOPBP1, ALDH3B1, SDS, SLC29A3, H4C4, RNASE1, FUCA1, LRSAM1, SHFL, H4C13, EHMT1, FCGRT, TUBB6, HSPH1, TENT5C, ARHGAP27, RASGRP1, PRDM8, FZD2,
HOMER3, SETBP1, CHEK1, OCIAD2, AFTPH, PLIN2, ADORA3, CENPA, PLK1, MSMO1, HSD17B7, STIP1, DTL, UQCRHL, EEPD1, CD14, NAPRT, H4C14, RAB33B, TMT1A, AMY2B, TMEM163, TTYH2, CYTIP, TMUB2,
APOL2, CCT6A, ZNF467, IP6K2, CKAP2L, HPDL, OSGIN1, OLIG1, CCL5, DTX1, CKS2, MYCBP2, SAMHD1, SLC2A8, SLC11A2, CTNNAL1, GTPBP4, THBS1, TOB1, SLC1A5, EIF5A2, SMPDL3A, ABCC5, RRAGD, MAGT1,
TMEM200A, AGPAT2, BAZ1A, DPP7, IER3IP1, COXFA4, ATP6V0A1, SLC26A11, H4C3, DERPC, TLR1, CISD1, INTS2, HJURP, MCTS1, DRC10, IRF4, SLC33A2, ITSN1, PSMG1, ACTB, NFIX, TSPAN5, NINJ1, SLC43A2,
RNASEH2B, GRN, ZFAND6, PLOD1, PBK, DLGAP5, PRPF6, WRNIP1, SLC67A1, ATP6V0D1, NRBP2, CDT1, GET4, ASCC3, ITM2A, MLPH, HDAC4, TP53I13, GBP3, WBP1L, RBM7, FLI1, SLC47A2, PSG3, SLX1B,
ACP5, RRM1, NIN, PSME2, PLXNC1, SLFN5, LGALS1, OFD1, PAQR4, CDK1, RB1, STARD3NL, DDIAS, H4C1, ITGB1BP1, SLC39A8, SIGLEC24P, TM6SF1, SLC25A52, TAGLN, PTTG1IP, DCXR, OGFRL1, KDM3A, TYMS,
HS3ST1, SLC25A19, DCTPP1, GRINA, LIF, FBXO2, KCNA3, RASSF4, CPEB4, RSL24D1, ANXA2P2, RCN3, PAX8, TARS1, PTTG2, HAT1, DCAF13, PIM2, SIGLEC1, SLAIN1, PNKD, DAGLA, CD9, RARRES1, H4C8,
MPP1, SLC25A34, VCF1, ZBTB44, ATP6V0C, B4GAT1, BCL2, SLC47A1, KIF2C, AMY2A, MELK, PTPN7, PPDPF, CDCA5, RAP1B, TRIM56, LRRFIP1, MERTK, CSTB, PIK3R5, TPRA1, PDPK1, MFSD11, CYSLTR1, CD84,
SIRPG, CACNA2D3, IBTK, SERINC3, H4C6, CHAF1B, SEPTIN2, HEXB, DENND5B, SLC27A1, ST3GAL1, SYNE2, RASAL1, DUSP1, SEC11C, CEACAM6, STK39, TM4SF19, LPAR6, IFT25, MSH6, PHYKPL, CAMKK2, NCF4, SF3B1,
ACOT2, ETFDH, HS3ST2, ABHD17B, APOL3, MAPK13, ADO, GLIPR1, ARHGAP30, GBP2, GRB2, TPX2, ASAH1, CCNF, MS4A4A, FYTTD1, OPTN, SMAD6, ARID5B, PELP1, PUS7, NAP1L1, TAP2, DOCK8, MOB3A,
PYCR1, THEM6, CCM2, BCL3, EAF2, NCOR2, CEACAM1, ENTPD6, TMEM205, CCND1, LDLR, TEPSIN, TAGAP, BUB1B, RP2, PDPK2P, NXT2, USP13, MCOLN2, NIPA1, HMBS, TAF15, ECM1, MINDY1, NCAPG,
SLC25A46, LAPTM4B, MSR1, PHACTR1, ITGA5, CYLD, MGLL, DACT1, SCYL3, CLDN23, FOXM1, TEX30, LMOD3, FANCI, SLC5A8, PLEKHB2, FARSB, CYTH4, UQCRH, NEK1, ZNF644, CTPS1, EEF1E1, UGP2, PSG4,
CD8B, ERCC6L, EIF1AY, CLTC, BEST1, RELB, KHDRBS1, AMY1B, IMPA1, TOR1B, MAL, MCOLN1, CDCA7, AGAP3, PHTF2, SLC3A2, MAX, UBL7, DMXL2, SNURF, NSUN5, ACTG1, GPR162, PJA2, TRNT1,
SLC25A51, IFI30, CYRIB, DOK2, MFGE8, TCP1, SNRPN, TUBA4A, LOXL3, ITGB1, MCM10, TOP2A, FYN, SIRPB1, APOL4, TMEM138, PKD2L1, VPS16, EGR1, POLQ, AMY1C, H2AX, GFI1, TNFRSF17, C5AR1,
NSUN5P2, USF2, UTP3, ATG14, SPTLC1, IER3, HESX1, USP14, SGMS1, FBXO9, GBP5, NAMPT, MCM2, DUSP6, EPHB2, ADAP2, CD8B2, LDHA, PFKFB4, ACTR6, COMMD10, PABIR2, SCAMP2, CPQ, GTF3C6,
DSCC1, B3GNT8, STAT1, CSF3R, CTSL, TRRAP, KIAA0930, TOMM20, MACROH2A1, TRMT10C, FUT8, KPNA2, CDC20, DHRS9, DENND6A, NREP, METRNL, SMIM12, NETO2, PSIP1, LMNB1, TSPAN4, PARP14, GOLT1B, SUZ12,
RAB3IL1, CHTF8, MSTO1, ZNF791, APOBR, SUMO3, AMFR, APLP2, ZP3, TLR4, DDAH2, PDGFRL, LSP1, SEPTIN11, SLC27A2, MYO7A, USP49, H4C15, GPX1, IL2RA, CTSV, YIPF5, IL10, SULT1A1, RNASE6,
KPNA3, BEX3, RCN1, ALG1L2, PMP22, CLEC2D, PTPRC, ECD, SLC35F6, TSPAN32, MBNL1, CXCR4, PSG7, APOL1, CRABP2, SACM1L, CFP, SFT2D3, ANXA2, BMF, TXNDC9, ATP2C1, SCYL2, LILRA5, CD44,
MMP19, ASPM, CD300A, LSM5, RENBP, PTTG1, IL17RB, FHIP2A, ERGIC2, TTK, TSC22D3, DNAJC28, SLC7A8, CENPM, OSBPL8, NAB1, PYCARD, ALG1, PPP4R3B, CDC45, DLAT, GMNN, CD151, SPIN4, RGS12,
MDFIC, GBGT1, PKMYT1, PPP1R12A, MTMR6, SUB1, HACD4, IL2RB, EZH2, CD3G, SPC25, TBC1D2, NOG, RPL27A, POLE3, RAB20, EAF1, TNFRSF21, HM13, NOP58, TST, POGLUT3, TRIP13, PLBD2, F5,
DUSP10, FOS, STIL, PAICS, MAK16, TREM2, RAD54L, CRTAP, GINS2, COMT, HECA, SKAP2, MARCHF1, EXO1, TK1, SAPCD2, ACSL4, ALG5, DHDH, MIMS2, RCC1, ALOX5, JCHAIN, YES1, MIX23,
RAP1BL, SEMA4A, RPL14, CAPZA1, NME2, TCEAL9, SHB, UBA6, ELOVL5, TMEM86A, CDCA3, SEPTIN7, H4C5, GIT2, SULT1A2, PTTG3P, SFXN1, HIPK2, PATJ, ID3, CDK11A, FXYD6, AMY1A, GBP1, CTNNB1,
ASGR2, PSG8, RPS6KA2, RPS23, PLD3, NME2P1, PSG6, NIPBL, UBE2C, SLC26A6, HBD, JAML, DHCR24, TDRD1, JUP, TMEM71, TPD52L2, DAB2, MCM8, CELF6, NDUFAB1, CENPF, PRG4, LTB4R, CNPY3,
ZBTB2, SKA1, BIRC2, GPC4, PILRB, H4C11, EMP1, SDR39U1, LRCH4, CCS, RELA, AVPI1, PBLD, ASF1B, CCNB2, PRKRA, TPST2, TRAPPC10, GLE1, NME1-NME2, ARID3A, RNF213, MED23, CLEC3B, TMEM175,
SAMD4A, CENPE, POC1B, SNAP23, BUB1, CMKLR1, PARPBP, H4C16, RPLP1, MRPL11, HOPX, CDK5RAP3, TRIT1, TMEM167A, CEACAM5, PSG1, GSTM3, VRK3, ALPP, SPATA20, GALK1, MITF, GAS2L3, UHRF1, ARMC1,
SNX24, CHD1, PIK3C3, CDCA8, ATG7, CD82, GPBAR1, HSPA4, SBDS, SIGLECL1, TRPM4, MYB, SP3, YRDC, PIM1, WASHC2C, ANAPC16, UBE2T, CTLA4, LY86, H4C9, LAIR1, PLPP3, CHD7, TPR,
RASSF5, OSBPL1A, RRBP1, CCDC91, BMP2K, CEACAM7, GNA12, CCND2, ACTR3, MCM4, RAD21, PPP2R2B, PTMA, HAMP, BRMS1, MED12, SCARB1, CLMN, NUPR1, AURKB, PSG9

Gene list: Friedreich Ataxia Markers In Human Blood GSE30933
Study: GSE30933
